Organism: Homo sapiens
Source: Enrichr library LINCS L1000 Chem Pert
Set type: genes differentially expressed after treatment with a drug or compound
Resource: https://clue.io/

Up-regulated or higher (52):
- MAOA (monoamine oxidase A)
- MAGEA3 (MAGE family member A3)
- KDM3A (lysine demethylase 3A)
- CHI3L1 (chitinase 3 like 1)
- ENPP2 (ectonucleotide pyrophosphatase/phosphodiesterase 2)
- SELENOP (selenoprotein P)
- IL17RB (interleukin 17 receptor B)
- HPGD (15-hydroxyprostaglandin dehydrogenase)
- VGLL4 (vestigial like family member 4)
- CTSZ (cathepsin Z)
- FGFR3 (fibroblast growth factor receptor 3)
- CXADR (CXADR cell adhesion molecule)
- KLF6 (KLF transcription factor 6)
- ATP2B1 (ATPase plasma membrane Ca2+ transporting 1)
- PAPSS2 (3'-phosphoadenosine 5'-phosphosulfate synthase 2)
- TRA2A (transformer 2 alpha homolog)
- GSN (gelsolin)
- ID2 (inhibitor of DNA binding 2)
- SEMA6A (semaphorin 6A)
- EGFL6 (EGF like domain multiple 6)
- GNAI1 (G protein subunit alpha i1)
- CD99 (CD99 molecule (Xg blood group))
- IVNS1ABP (influenza virus NS1A binding protein)
- HSPA2 (heat shock protein family A (Hsp70) member 2)
- MDK (midkine)
- MMP9 (matrix metallopeptidase 9)
- PDGFC (platelet derived growth factor C)
- CST3 (cystatin C)
- CRIP1 (cysteine rich protein 1)
- NRIP1 (nuclear receptor interacting protein 1)
- ISG15 (ISG15 ubiquitin like modifier)
- ADA (adenosine deaminase)
- FASTKD5 (FASTK mitochondrial RNA regulator 5)
- MEIS1 (Meis homeobox 1)
- GADD45B (growth arrest and DNA damage inducible beta)
- RPS4Y1 (ribosomal protein S4 Y-linked 1)
- MBD4 (methyl-CpG binding domain 4, DNA glycosylase)
- PRSS21 (serine protease 21)
- MECOM (MDS1 and EVI1 complex locus)
- CPM (carboxypeptidase M)
- GNAS (GNAS complex locus)
- TGFBI (transforming growth factor beta induced)
- KIF2C (kinesin family member 2C)
- KRT19 (keratin 19)
- RGCC (regulator of cell cycle)
- COL11A1 (collagen type XI alpha 1 chain)
- CMTM6 (CKLF like MARVEL transmembrane domain containing 6)
- EMP1 (epithelial membrane protein 1)
- WFDC2 (WAP four-disulfide core domain 2)
- PIR (pirin)
- SLC39A8 (solute carrier family 39 member 8)
- ARPP19 (cAMP regulated phosphoprotein 19)

Down-regulated or lower (42):
ABL1, AUTS2, AZGP1, BASP1, CASP8AP2, CCL5, CD55, CDH11, CLU, CREB3L2, CSNK1D, CXCL12, EIF5A, FGF13, FXYD5, GDF15, GSTA4, HOXC6, IGHM, KLHDC10, MICAL2, MMD, MXRA7, NBPF10, NUP62,
OPN3, PRKAR2B, PRSS3, RGS4, RHOV, RND3, SCGB2A2, SERHL2, SPEN, STAR, SUPV3L1, TARP, TCF4, TLR4, ZBTB18, ZMIZ1, ZNF22

Gene list: LJP006 SKBR3 3H-BMS-345541-1.11
